Organism: Homo sapiens
Source: Harmonizome dataset LINCS L1000 CMAP Chemical Perturbation Consensus Signatures
Set type: small molecule perturbation
Association: gene-small molecule associations by differential expression of gene following small molecule perturbation
Measurement: gene expression by L1000 assay

Increased expression (278):
MRPL12, NPY6RP, OGFOD3, NME1, PCBD1, RAB8A, LIMS3, PGLS, SIX1, HAUS7, FBXW10B, RHOC, ST3GAL4, ARL6IP4, CTDSPL, PMVK, PROCR, GATB, ACSM1, ARPC1B, PXMP2, RFXANK, CD151, ACOT8, HPSE2,
DNAH2, PRPF19, SLC12A7, U2AF2, PHC3, KCNJ9, LAGE3, HOXB1, ABCA3, HOXB7, ACVRL1, PHB1, SGCE, COPS6, LSM4, LAMC3, PNPO, PCDH12, LAX1, MMP27, ZBTB24, CTSC, TSR3, PRMT1, LPAR1,
GFER, PRPS2, MZT2A, P3H4, INSL3, KLHL28, STON1, MVP, SH2D3C, NNMT, PTCH2, SCN10A, RBPJL, FARS2, EYA4, VIPR1, RHBG, FRMD4A, EMD, S1PR4, CDHR5, CCNJL, SLC35H1, NT5C, CYP26B1,
NDUFS6, CCDC68, HCFC1R1, TEX13B, SPINK5, TRPC2, POM121L2, RPL23AP32, INO80D, PLOD3, MCUR1, SCNN1B, ALG3, ELOVL1, CENPX, NDUFC1, MRPL17, LCE2B, OXLD1, FN3KRP, PSG4, ATF6B, CD226, ATP5MC2, ARHGEF10,
TWIST1, SLC35F6, PREX2, ANKRD40, PFDN6, SAP30BP, FAM86C1P, SNX17, ACKR4, ZDHHC24, TUBA3D, NHP2, SPIDR, EDEM2, FAM3A, CRYBB3, SNCG, CTDSP1, R3HCC1, NXT1, TSR2, LTBP4, DMAC2, F2RL2, DMBT1,
HFE, CASZ1, GRM4, TBX6, SLC6A3, TWF2, ITPR2, POPDC3, TEX28, NDUFB7, FAM76A, TASL, GPAA1, GBF1, PCBP4, BABAM1, SLF2, OBP2A, OR2H1, TMSB4Y, EVA1B, ST7L, BICDL1, MAGED2, NOVA2,
CD34, AGBL5, TMEM160, GAS8-AS1, MRPS12, LGALS1, CFAP70, CUEDC2, MRPL34, PGLYRP4, SNX19, GPS1, GATC, P2RY6, PON2, EDF1, PDE3A, ATN1, BCKDHA, ANO10, SLC2A4RG, EMID1, GRM6, SLC19A4P, MRPS16,
GNB2, ARHGDIA, FBXW4P1, UBL4A, PRPF31, RIMS2, CLPP, TNS2, PSG7, NME6, SEC24C, EFCC1, PRR4, PGS1, FGF20, TNFRSF4, CNTFR, SYNPO, MFSD11, EBNA1BP2, ALDH1A3, UNC119, EXOSC5, SDHA, IL37,
ASPSCR1, ANXA2P2, PTK6, SYNGR2, DCHS2, STAB1, TBC1D29P, SIVA1, ARF5, GPR39, SDHAP1, EFNA2, PTPRCAP, NELFB, GADD45GIP1, B4GALT7, DPH5, GSTCD, GAA, OR3A2, MYDGF, IKZF4, PNMT, ERAP1, GPR20,
BABAM2, SLC34A2, MRPS15, REX1BD, OR10H1, CHRM4, KXD1, SOCS3, PSMD8, CHRNG, PKD1L1-AS1, HCG9, SNRPF, ARFIP2, LGALS13, SHARPIN, ESR2, ABO, PLA2G4C, TRPM8, ZNF428, BANK1, ULBP1, GSDMD, DSC1,
TP53I3, PAX2, NPIPB3, MBTD1, CYP2U1, SLC1A7, HTR3B, GNG10, NDST1, PSMB10, EEF1D, DNAJC7, COLGALT1, SLC15A1, SLC12A8, NAT9, PSG1, CCDC57, NDUFAF3, ATOX1, TREX2, VIM, C6orf15, TBX10, MAB21L1,
PKNOX2, NAA10, RFTN1

Decreased expression (220):
ORM1, CDC37L1, RPL21, RPS23, ZC3H13, HAUS6, CDK8, RPS18, CYRIA, KCNB1, RPL41, RPL23A, HIC2, AARS1, ST3GAL6, RAD51, DBF4, JAK2, MAP2K4, KCNMB1, GLS2, NKX2-2, MAD2L1BP, ZNF106, SERPINA4,
ARSB, ADGRA3, RPL7A, PPP1R1A, ALB, CAMSAP1, RXRA, CEP55, DGKB, HSD17B6, TRIM24, PARP8, MCM10, MAN1A2, PPP4R3B, AGO4, IQGAP1, PAH, STK38L, ZSCAN32, CRMP1, MAPK1, TCEAL2, CNOT1, RPS15,
SLC14A1, RPS4X, USP2, RNF38, GCLC, ANKRD17, MORF4L2, RIT2, TOPORS, CENPC, OLFM4, CES1, ELOA, RCL1, NPTN, MTMR9, MTARC1, ID4, CNN1, MAT1A, RNF6, ZMYM2, APOM, CLPX, HECA,
BLM, KIF5C, CCL14, CRKL, RESF1, RPL37A, RRAGA, CLTCL1, THUMPD1, JAG1, IL10RA, ZFAND5, MAP2K1, CDC5L, UBE4B, KANK1, APC, CEP76, ATP6V1E1, SLC22A1, LTN1, RRN3, GPNMB, DIP2C, PLAA,
BORA, P2RY1, ERCC6L, RUBCNL, KCNN2, SRRM1, ZBED4, FEM1B, DHX29, TRIP12, CDC25A, SDS, RCOR1, CAT, ZNF215, MARF1, TMEM158, LRRC15, SAA4, ANKRD12, RPL39, ZBTB39, HGFAC, MTM1, PDXDC1,
AREG, SLC6A16, ASGR1, TULP4, CDK13, BRCA2, KCNAB1, F3, TSPYL4, EPHA5, MED20, TRAF6, CPAP, ADAM22, PROSER1, NPL, CYP2C9, ATAT1, SEC63, ZKSCAN5, SRF, KIF23, HEXIM1, ALDH4A1, FUT9,
KRT13, RFPL3, RPS10, RRP1B, ZNF204P, RTF1, GRP, ESPL1, CD300C, CEP97, SPP2, GPATCH2L, LMOD1, BUB1B, SH3GL2, CAMK2B, GAN, SUV39H2, INTS6, CDH1, CCR1, PIPOX, CTRL, MMP9, GYG2,
NCAN, MTREX, CCNJ, ARID3A, TRIM27, BTAF1, USP25, TSGA10, CDC27, SORBS1, S100P, DCX, ADCY10, EEIG1, RNF123, STK26, FAM169A, PAIP2B, ZNF165, IREB2, MPPED2, PPP2R2A, SLC25A14, ARHGAP17, SRPK1,
TM9SF2, MYO5A, USP15, AGO2, HIPK3, AHCTF1, DDI2, RNF111, PURG, ISCA1, KDM7A, PCNT, USP6NL, PBRM1, EPHX2, FBXO42, KPNA4, SNX27, PAX9, G6PC1

Gene list: BRD-K36074653
